Gene list: Mouse liver 6 months vs 22 months GDS2019 aging:83
Species: Mus musculus
Database: Enrichr library Aging Perturbations from GEO
Study: GDS2019
Set type: genes differentially expressed between older and younger samples
Resource: http://www.ncbi.nlm.nih.gov/geo/

Up-regulated or higher (433):
Park7, Pklr, Bkgd, C9, Tfr2, St6gal1, Abcd3, Tymp, Hpn, Adipor2, Plg, Cyp2b10, Anpep, Ctsb, Apob, Bhmt, Apoc2, Pipox, Ephx1, Tpt1, Tst, Rnf167, Serpinc1, Mgst3, Sec61g,
Timm23, Acly, Oat, Gpam, Hspa5, Reep6, F2, Orm2, Ptma, Psmd3, Cyb5r3, Gpx4, Ei24, Ghitm, Hadh, Cnih1, Alas2, Morf4l1, Idh1, Ctsl, Pgm2, Elovl5, Gstm2, Thrsp, Ly6a,
Scd1, Gstz1, Proc, Srsf9, Fmo5, Rtn4, Cd59a, Exosc7, Tfpi2, Aamp, Txn1, Lrg1, Gabarap, Rab9, Retsat, Skic8, Gapdh, Sardh, C4bp, Fmo3, Cyp2a12, Bckdhb, H2-D1, Ndufs3, Gstk1,
Gsto1, Psen2, Fads1, Mtch2, Chpt1, Kdelr1, Hamp, Slc37a4, Hprt1, Gstt1, Sdhb, Cd1d1, H3f3a, Fmo1, Hmgcs1, Aox1, Cryz, Mrps34, Sqle, Pcbp2, Orm1, Gnmt, Tmem176b, Apof, Apcs,
Fpgs, Aplp2, Brk1, Nr2f6, Fabp1, Cyp4a14, Cyp3a25, Wfdc21, Cd1d2, Cmbl, Cfl1, Laptm4a, Etfdh, Rpl37a, Dap, Serp1, Ubqln1, Ctsh, Tkt, Aifm1, Morf4l2, Fah, Serpind1, Slc25a15, Slc35d1,
Prdx3, Aldh1a1, Hp, Cdo1, Gamt, Prdx5, Ndufc1, Ndufs5, Selenot, Cyp26a1, Akr1c6, Cyc1, Mrfap1, Hsp90ab1, Cyp2c70, Hibadh, Ddx3y, Ndufb3, Ubc, Ephx2, Ech1, Serpinf2, GM19491, H2bc4, Aqp8,
Acaa1b, Ndufs2, Tpi1, Fgg, Cyb5b, Ugt2b5, Pgam1, Fggy, Acox1, Aldh1a7, Alad, H2-K1, Actg1, Sod1, Pgrmc1, Ftl1-ps2, Pgk1, Adk, MARC2, Pdha1, Surf4, Jtb, Romo1, Fkbp8, F13b,
Gnai3, Hbb-b2, Errfi1, Ces3a, Sumo3, Oaz1-ps, Tmed2, BC031181, Acaa1a, Mug2, Hsd3b7, F12, Cyp4a10, Apoh, Gatd3a, Actb, Slc27a5, Msmo1, Sephs2, Mlf2, Cstb, Ces1g, Inhca, Idi1, Sec14l2,
Lamp1, Ehhadh, Pdia4, Cyp1a2, Slc38a4, Ppib, Eef2, Itm2b, Fgb, Dmgdh, Bckdha, Uqcrc1, Fth1, Chuk, Gstm6, Pcyt2, Mpc2, Hbb-b1, Psma3, Itih4, Serpinf1, Amy1, Atp5f1a, B2m, H2-Q7,
Hagh, Elob, H2-Q2, H3f3b, Aup1, Hadhb, Bsg, Mup1, Gcdh, BC004004, Hint1, Psap, Scd2, Arf5, Tmem14c, H6pd, Prdx1, Ctsd, Tuba1c, Slc25a1, Sigmar1, Sc5d, Ces1d, Suclg2, Cmpk1,
C8g, Etfa, Cyp2d10, Igkj1, Gsr, H2-L, Ssr3, Tmem150a, C2cd2, Acsl1, Gldc, H2-K2, Edf1, Gck, Pcbd1, Grina, Rpl37, Krt8, Bhmt2, Mgst1, Tmem38b, Sem1, Rgn, Cyp4a12b, Vkorc1,
Akr1a1, Adrm1, Azgp1, Prdx6, Abcc2, Glo1, Pttg1ip, Lgals9, Ctnnb1, Ddb1, Ca5a, Gjb2, Hspa9, H2-Q8, Prdx6b, Rmnd5a, Cebpa, H2-Q10, Rpl10a, Tle5, Acadm, Ppa1, Abcc3, F9, Slc25a39,
Psma4, Fasn, Ly6e, Cd81, Ran, Acsl5, Srebf1, Cd164, Pisd, Hsd11b1, Gstm3, Atp6v0c, Septin9, Ldlr, Slc25a20, Lect2, LOC100504882, Rnaset2a, Fbp1, Tuba1b, Atf5, Fdps, C3, Hsd17b12, Cnbp,
Cyp3a16, Ca3, Sult2a2, Lrrc59, Aass, Tmem176a, Mid1ip1, Msrb1, Slc25a10, Echs1, Ethe1, Aldh9a1, Sar1b, Furin, Arg1, Hgd, Cd302, Slc6a13, Pcyox1, Gm10221, Dbi, Lrp1, Ormdl3, Cst3, Arf1,
Aldh3a2, Selenbp1, Uqcr11, Ddc, Hsd17b4, Wfdc2, Stard10, Mbl2, Cyp2b9, Esd, Col18a1, Pon1, Gjb1, Hspe1, Rab5if, Dynll2, Gsta2, Ahsg, Ndfip1, Scp2, Pabpc1, Serpina3m, Atp5mk, Vtn, Mcfd2,
Itih1, Raet1a, Ndufb8, Phyh, Me1, Sec11a, Sdhc, Tpmt, Ldha, Plin2, P4hb, Gsta3, Hsd17b10, Eif4a2, Asgr1, Hebp1, Slc22a1, Ndufb9, Ugdh, Dlst, Skp1, Tmem97, S100a10, Cdh2, Idh2,
Cyp2b13, Tmed10, Pcbp1, Med22, Grhpr, Entpd5, Pcx, Lgals1, Ghr, Nipsnap1, Psmc6, Lonp2, Lcat, Hpx, Aldh2, Nnt, Timm13, Dhrs1, Snx3, Lamp2, Slc2a2, Zfp36l1, Perp, Qdpr, Selenof,
Ccl9, C4a, Pxmp2, Iigp1, Aldh7a1, Decr1, Slc27a2, Gm2a

Down-regulated or lower (167):
Mug3-ps, Upp2, Pcid2, Rae1, Epn1, Tdo2, Kng1, Serpina6, Apoc1, Pemt, Cryl1, Rnase4, Dnaaf10, H19, Plk3, Pla2g12a, Mia3, Cox7a2, Mt1, Rpl10, Cox7c, Prkacb, Dpy30, Igfbp1, Gm6570,
Rps5, Psmd1, Cyp2c39, Gsk3a, Afm, Mxd4, Uox, Aopep, Alas1, Sprr1b, Zc3h3, Inmt, Gstt2, Vamp8, Sun2, Ybx1, Hgs, Apoa5, Uqcrc2, Dnpep, App, Serpina1b, Chchd10, Apoe, Gstp1,
Rpl19, Cyp2e1, Hsd17b11, Scamp1, Apoa1, Rps17, Rpl13, Cyp3a11, Agt, F5, Aco2, Alb, 2510002D24Rik, Sdhd, Serpina1a, Apoa2, Chd4, Rps7, Rps23, Rps18-ps6, Pcdha12, Gm15772, Rpl34, Hal, Apoc4,
Rpl7, Retreg1, Rarres2, Il1rn, Rpl27a-ps4, U2af2, Selenbp2, Rpl23a, Hdgf, Ubb, Ugp2, Cyp2c67, Macf1, Gys1, Ambp, Gnai2, Gnpnat1, Sft2d1, Htra2, Fh1, Gc, Apom, Npc1, Snrpd2, Cox7b,
Rps6, Rgs16, Hcn2, Comt, Cps1, Foxo4, Rps27rt, G6pc1, Adh1, Rps28, Rpl28, Serpina3n, Cpt1a, Ahcy, Pah, Nrbp2, Rac1, Rbm4b, Ang, Eif1, Gm10154, Pck1, Jund, Rps3, Mt2,
Cox6a1, Rpl6, Vps26a, Slc6a6, Cyp2a5, Cd74, Rps24, Serpina1e, Ptp4a1, Tpp1, Uqcrq, Ndufa7, Itih3, Rps15a, Usp2, Rps10, Rps2, Cyp2c38, Uqcr10, Tat, Immt, Rps26, Psma6, Rpl8, Igfbp2,
Slc7a2, Atp5c1-ps, Rpl36, Serpina1c, Tent5a, Flii, Enpp2, Rpl41, Ugt1a10, Rps11, Pnpla2, Rpl5, Gabarapl1, Inpp4a, Pigr, Ube2r2, Polr2a
